CPC008 VCAP 6H-ncgc00242340-01-10.0
Homo sapiens, Enrichr library LINCS L1000 Chem Pert

Set type: genes differentially expressed after treatment with a drug or compound
Resource: https://clue.io/

Up-regulated or higher (113):
ASRGL1, GLRA3, LOXL1, DICER1, ANKRA2, VPS26C, CYLD, DVL1, GRM1, POP4, EPS8, CDK10, CDHR1, CENPC, EMILIN1, BTN3A3, RPAP1, KAT7, EP300, TMEM258, BSPRY, CNGB3, DYNC2LI1, ALDH6A1, ADGRB1,
APOE, PHGDH, ERLIN1, CRK, AMT, SYNGR3, CAPRIN1, ALDOB, AKT1, CCR3, REEP4, METTL4, NOTCH1, CNDP2, FOXC2, KHDRBS1, HSPH1, MTERF3, CHRNA2, FN1, ANK1, KHDRBS3, COL11A2, CLEC11A, WNT6,
RITA1, RPA1, ITGB3, NOC2L, ZNF586, STIMATE, LHX1, ANKRD12, PTK2B, MPC2, ST18, ATP5MJ, HCG4B, KLHL21, RPL39L, AKAP9, AGRN, KCND3, ISYNA1, ATG4B, EDA, NPBWR2, WASHC3, SMNDC1, ABCC6,
PPARG, NR2F6, PNLIPRP2, IGHM, CDKN2D, CRY2, OGFOD2, ADH5, FNBP1, CLN3, TMEM97, BNC2, AASS, MELK, ACSL5, CASKIN2, ARHGAP12, TPI1, NPEPL1, DTL, UBE3B, PRY, CXCR1, HSP90B1, NREP,
RREB1, SMG7-AS1, CRISP3, CD81, ALDH18A1, HFE, LHFPL6, AMZ2, GYG2, ATXN10, BAG4, EML3, CEACAM5

Down-regulated or lower (25):
- BCL6 (BCL6 transcription repressor)
- GNPAT (glyceronephosphate O-acyltransferase)
- OGT (O-linked N-acetylglucosamine (GlcNAc) transferase)
- ZNF862 (zinc finger protein 862)
- ITCH (itchy E3 ubiquitin protein ligase)
- KLF9 (KLF transcription factor 9)
- FOXN1 (forkhead box N1)
- CA14 (carbonic anhydrase 14)
- NR2E3 (nuclear receptor subfamily 2 group E member 3)
- ITIH4 (inter-alpha-trypsin inhibitor heavy chain 4)
- ADRA1A (adrenoceptor alpha 1A)
- ATIC (5-aminoimidazole-4-carboxamide ribonucleotide formyltransferase/IMP cyclohydrolase)
- RAB31 (RAB31, member RAS oncogene family)
- ANKRD34C (ankyrin repeat domain 34C)
- ASB4 (ankyrin repeat and SOCS box containing 4)
- CHCHD7 (coiled-coil-helix-coiled-coil-helix domain containing 7)
- LOC100508797
- EZR (ezrin)
- ANKRD26 (ankyrin repeat domain 26)
- FSTL3 (follistatin like 3)
- CHN2 (chimerin 2)
- ZNF83 (zinc finger protein 83)
- GABBR1 (gamma-aminobutyric acid type B receptor subunit 1)
- ZNF821 (zinc finger protein 821)
- EED (embryonic ectoderm development)
